# Up-regulated Proteins In Muscles Of 10 Mon HD Q175 Vs Q20 Mice PXD010957

Organism: Mus musculus
Source: Enrichr library HDSigDB Mouse 2021
Set type: gene signatures collected for Huntington's disease research
Resource: https://www.hdinhd.org/

Genes (61):
- Ablim2 (actin-binding LIM protein 2)
- Acin1 (apoptotic chromatin condensation inducer 1)
- Aldh2 (aldehyde dehydrogenase 2, mitochondrial)
- Aldh3a2 (aldehyde dehydrogenase family 3, subfamily A2)
- Anxa3 (annexin A3)
- Apoa4 (apolipoprotein A-IV)
- Apoh (apolipoprotein H)
- Aqp7 (aquaporin 7)
- Armc6 (armadillo repeat containing 6)
- Arpc1b (actin related protein 2/3 complex, subunit 1B)
- Atp6v1d (ATPase, H+ transporting, lysosomal V1 subunit D)
- Cat (catalase)
- Ccdc102a (coiled-coil domain containing 102A)
- Cdc37 (cell division cycle 37)
- Cgnl1 (cingulin-like 1)
- Coa4 (cytochrome c oxidase assembly factor 4)
- Crip1 (cysteine-rich protein 1)
- Cyb5a (cytochrome b5 type A (microsomal))
- Cygb (cytoglobin)
- Dcn (decorin)
- Dcps (decapping enzyme, scavenger)
- Ddx5 (DEAD box helicase 5)
- Endog (endonuclease G)
- F12 (coagulation factor XII (Hageman factor))
- Fabp4 (fatty acid binding protein 4, adipocyte)
- Fam13a (family with sequence similarity 13, member A)
- Fasn (fatty acid synthase)
- Fastkd2 (FAST kinase domains 2)
- Flot1 (flotillin 1)
- Git1 (GIT ArfGAP 1)
- H2aj (H2J.A histone)
- Hacl2 (2-hydroxyacyl-CoA lyase 2)
- Hras (Hras proto-oncogene, GTPase)
- Hsd17b4 (hydroxysteroid (17-beta) dehydrogenase 4)
- Lmnb2 (lamin B2)
- Mindy3 (MINDY lysine 48 deubiquitinase 3)
- Naa16 (N(alpha)-acetyltransferase 16, NatA auxiliary subunit)
- Nacc2 (nucleus accumbens associated 2, BEN and BTB (POZ) domain containing)
- Nup153 (nucleoporin 153)
- Pak2 (p21 (RAC1) activated kinase 2)
- Pnkd (paroxysmal nonkinesiogenic dyskinesia)
- Ppp2r5a (protein phosphatase 2, regulatory subunit B', alpha)
- Ptpn6 (protein tyrosine phosphatase, non-receptor type 6)
- Rbm28 (RNA binding motif protein 28)
- Serpind1 (serine (or cysteine) peptidase inhibitor, clade D, member 1)
- Snx2 (sorting nexin 2)
- Snx6 (sorting nexin 6)
- Sptan1 (spectrin alpha, non-erythrocytic 1)
- Sptb (spectrin beta, erythrocytic)
- Stard10 (StAR related lipid transfer domain containing 10)
- Stard7 (StAR related lipid transfer domain containing 7)
- Tkt (transketolase)
- Tmem205 (transmembrane protein 205)
- Tppp3 (tubulin polymerization-promoting protein family member 3)
- Tspan15 (tetraspanin 15)
- Ttc38 (tetratricopeptide repeat domain 38)
- Ttn (titin)
- Ube3b (ubiquitin protein ligase E3B)
- Ubtf (upstream binding transcription factor, RNA polymerase I)
- Xpnpep1 (X-prolyl aminopeptidase (aminopeptidase P) 1, soluble)
- Xrcc5 (X-ray repair complementing 5)
